Gene set: CPC006 A375 6H-nutlin-3-44.4
Species: Homo sapiens
Database: Enrichr library LINCS L1000 Chem Pert
Set type: genes differentially expressed after treatment with a drug or compound
Resource: https://clue.io/

Up-regulated or higher (27):
PRAF2, ARHGEF3, GAPDH, DHRS7, ATP2C1, CHMP4A, EI24, ARID5B, APOE, UTP14A, SYK, HEMK1, CXCR5, ITGB5, TAF4, SFRP1, DICER1, ELAC2, SYTL2, HLF, ARL4A, CBLL1, NR3C1, KIF5C, PSORS1C2,
DDX31, DNMT1

Down-regulated or lower (16):
- ACTR5 (actin related protein 5)
- ADD3 (adducin 3)
- ARHGAP25 (Rho GTPase activating protein 25)
- ATP6V0A1 (ATPase H+ transporting V0 subunit a1)
- ATXN7L1 (ataxin 7 like 1)
- BABAM2 (BRISC and BRCA1 A complex member 2)
- CACNB1 (calcium voltage-gated channel auxiliary subunit beta 1)
- CCL22 (C-C motif chemokine ligand 22)
- CES3 (carboxylesterase 3)
- CXCR3 (C-X-C motif chemokine receptor 3)
- FH (fumarate hydratase)
- HLA-DMA (major histocompatibility complex, class II, DM alpha)
- HLA-DRB6 (major histocompatibility complex, class II, DR beta 6 (pseudogene))
- HNRNPL (heterogeneous nuclear ribonucleoprotein L)
- RAB27A (RAB27A, member RAS oncogene family)
- RMC1 (regulator of MON1-CCZ1)
